AHCYL1
Homo sapiens, CM4AI KOLF21J CRISPRi Gene Perturbation Atlas, Harmonizome

Up-regulated genes (242):
ACTR8 SSTR5 KISS1 CDH13 GRAP VSTM2L FAM186B OPN1SW LARP1B C3orf80 CTSH KCTD4 PAX3 VWA5B2 VCX3B KIAA2012 PCDHGB4 TNIP1 KHDC3L LMO1 SRPX2 H3C13 PDCL2 NDUFA12 LGALS3BP
TMEM11 ASIC3 CLUL1 ABLIM3 VEGFD KCNK7 CPNE6 SSTR3 FBXL22 LANCL3 MESP1 MINAR2 BTG4 OPALIN MYO1A BBS9 MAMLD1 PODNL1 UTS2B CBX2 CER1 CCL27 WDFY4 ANKRD30B TRPC7
CSF1R SYT5 ZNF491 CCDC177 TNIP3 ABCA4 EXPH5 DUSP8 PRMT2 TPSB2 MEOX1 EDN3 ATP5MC1 SH2D6 ZNF177 TM9SF4 ADRA1B MS4A5 CASP8 NSG2 FAM187B ALOX15B TMEM141 THAP7 DES
TACSTD2 ACTR3C CCNJL AKR7L OR51L1 GLUD2 ETNPPL GOLGA8N SRD5A2 DRG2 LAMA2 IQCF1 CHRNA1 OVOL3 THEM5 TGFB3 RPL3 PKP1 TMEM132C TMEM87A RAB7B BORCS8 NRROS LY6G6C CTNNBIP1
GPR75 MPEG1 RHBDL3 SNX25 TRIM29 EVPL DOK7 CYP4A22 ACSM5 ENPP6 TMEM69 GOLGA8A ATP10B IL16 ACKR2 SLC2A5 RGL4 SH3BP4 TPTE2 PLGLB2 MSX1 CRYBB2 CD79A ZNF556 ZNF175
TGFB1 TEX101 CHCHD1 FAM151A MS4A15 MYO1G NPPB SMIM47 AQP6 THSD1 PEAK3 MICAL2 CFAP206 EIF4E1B PTCRA NEUROD2 PGA5 TSPO2 GPRC6A AP2A2 GOLGA8T CA9 C19orf67 HTRA4 TLDC2
SGPP2 CRHBP OTOP2 HAGH ASCL5 BHLHE40 DEFB134 PKDREJ BCCIP AKAP17A FRAT1 CLDN34 TNFSF10 UTS2 ASGR2 LY6G6D SEPTIN14 NR1H4 PTGDR GBP3 TCHH APOH WFDC1 TICAM1 ZNF133
CD5 TNFRSF6B ZDHHC23 TBXA2R GATA6 BRWD3 TBX22 C9orf152 STXBP5L SPACDR CLEC19A SPSB3 MEFV FRK RPS6 SPDYE4 FADS3 IL33 CDH5 DUSP13B PHGDH DEFB131B GOLGA6B PRSS21 SIM2
CEACAM8 PRB4 FSHR TNFRSF9 CYP2J2 EFCAB13 MOG SLC39A4 LY6K SENP7 ADRB1 ART1 TAFA3 SNAI2 ELF3 C11orf97 CHRD HAPLN1 WNT10B FAM13C ERFL RGPD5 SERPINA10 DUSP9 ARHGEF33
ENTPD2 LOC114841035 IGFL2 PNPLA4 AKR1D1 NHLH1 CTSF MYCT1 ZNF596 ERVW-1 METTL21C MT1A FLI1 SPEF1 CFAP68 NAT9 CEACAM20
